# SNX27

Organism: Homo sapiens
Source: CM4AI KOLF21J CRISPRi Gene Perturbation Atlas, Harmonizome

Up-regulated genes (224):
CCN5, IYD, TEX48, OR2B6, CATSPERD, MINDY4B, SLC52A3, SFTPB, NPR3, KCNT1, CHMP6, ARR3, OIT3, ADGRA1, PIGZ, PRR20G, KCNK3, LIM2, NUDT18, FAM151A, GCOM1, TMEM86A, PLA2G5, DEFB135, LOC122526780,
IFFO1, MPP2, ADAM20, SMIM43, PTCHD3, DTWD2, TRPC3, FICD, CHIT1, ONECUT3, NSL1, ETDC, TDRD10, VPS33A, RTP3, PRUNE1, WARS2, PCCB, MYOG, NOTCH3, LCN9, EID2B, EFHD2, RAB6D, PADI1,
ASB10, THTPA, THEMIS, POM121L2, MTRES1, TNIP3, TMEM52B, LCNL1, F13B, GPR78, RNF39, EXOC3L1, EGFLAM, AMY1C, SLC25A21, SYNE3, GGACT, ITGB3, RCSD1, PLA2G2C, NPIPB8, CHRDL2, SP7, KMT2E, HMGCLL1,
HCRTR2, SLC22A14, NTN5, RHOXF2B, MB, RIN1, PTGDS, NPIPA8, MDGA1, SPATA22, PF4V1, TTC38, PLA2G4E, EGR3, PDCD1LG2, TSSK4, CAPSL, GNG5B, RTL9, GCM2, ADAM2, OOSP3, PRSS37, SPATA31H1, TTLL4,
SYNE2, PICK1, XYLT1, PRSS54, MS4A3, NKD1, NOTCH2NLB, ANXA1, ATP6V0D2, OR8D4, DSG3, ANAPC2, KLHL41, SLC13A5, MARCOL, HGF, DNAJB7, ELFN2, B9D1, TMEM221, PHOX2A, TM4SF20, PPP1R14D, GIMAP8, DNAAF1,
SOSTDC1, HIGD2B, ACP7, SUZ12, LOC124903372, ZFP92, KISS1, RBM15, SRARP, CABLES2, C9orf43, EPPIN, ZNF7, IGFL2, ZNF556, RFPL2, CXorf58, CACNA1S, KRT80, TRPM1, HRCT1, TGFB3, ADGRG7, ANLN, C10orf105,
ERVV-1, GAL3ST2, BSX, OR8J1, BPIFB1, PDILT, IRX5, OR9H1, MRPS6, IFT43, TMSB15C, ADD3, CD6, MEIKIN, TCEA3, STING1, HMX2, STX8, FXYD2, GAD2, UBE2L5, FAIM2, ANGPTL8, EPHB3, RBP4,
LRRC61, HOPX, CALR3, C1orf50, UBAP2, PCDHGB1, ZNF385A, TSHB, ENPP7, SLC10A2, NUP85, OTOP2, SLC22A11, PTTG2, USH1G, PARS2, MIP, TMEM225B, SDSL, MYO7B, STON2, SLC6A17, LRRC31, PGAM4, FMR1NB,
RBM15B, EXOC2, RHOXF1, ZNF726, H4C3, LOC107986837, DMRT2, COX6A2, MIPOL1, C13orf46, ASNSD1, PRAP1, OR2A1, SERPINB1, FOXD1, SRMS, CD14, MIX23, ASB5, RBMXL3, MRC1, OLA1, TSPAN19, H2BC13
